LJP007 HT29 24H-sutent-10
Homo sapiens, Enrichr library LINCS L1000 Chem Pert

Set type: genes differentially expressed after treatment with a drug or compound
Resource: https://clue.io/

Up-regulated or higher (107):
- WIPI1 (WD repeat domain, phosphoinositide interacting 1)
- VNN1 (vanin 1)
- SMPDL3A (sphingomyelin phosphodiesterase acid like 3A)
- TIMP1 (TIMP metallopeptidase inhibitor 1)
- GAS1 (growth arrest specific 1)
- ARMCX1 (armadillo repeat containing X-linked 1)
- BIRC3 (baculoviral IAP repeat containing 3)
- H1-2 (H1.2 linker histone, cluster member)
- IGBP1 (immunoglobulin binding protein 1)
- WDTC1 (WD and tetratricopeptide repeats 1)
- PROM1 (prominin 1)
- SCNN1A (sodium channel epithelial 1 subunit alpha)
- TCIM (transcriptional and immune response regulator)
- CD55 (CD55 molecule (Cromer blood group))
- CAPG (capping actin protein, gelsolin like)
- ATP9A (ATPase phospholipid transporting 9A)
- NRIP1 (nuclear receptor interacting protein 1)
- LCN2 (lipocalin 2)
- GNB5 (G protein subunit beta 5)
- NFKBIA (NFKB inhibitor alpha)
- LRP10 (LDL receptor related protein 10)
- LGR4 (leucine rich repeat containing G protein-coupled receptor 4)
- PLEKHA5 (pleckstrin homology domain containing A5)
- TST (thiosulfate sulfurtransferase)
- KLHL24 (kelch like family member 24)
- MEIS1 (Meis homeobox 1)
- LDLR (low density lipoprotein receptor)
- MYO6 (myosin VI)
- SULT1A1 (sulfotransferase family 1A member 1)
- DUSP1 (dual specificity phosphatase 1)
- ABCG1 (ATP binding cassette subfamily G member 1)
- SLPI (secretory leukocyte peptidase inhibitor)
- MT1X (metallothionein 1X)
- YPEL5 (yippee like 5)
- VCAN (versican)
- AOC1 (amine oxidase copper containing 1)
- TPP1 (tripeptidyl peptidase 1)
- PDZK1IP1 (PDZK1 interacting protein 1)
- CASP7 (caspase 7)
- SSR4 (signal sequence receptor subunit 4)
- MICAL1 (microtubule associated monooxygenase, calponin and LIM domain containing 1)
- UBE2B (ubiquitin conjugating enzyme E2 B)
- COX7A1 (cytochrome c oxidase subunit 7A1)
- FOXO4 (forkhead box O4)
- GRAMD2B (GRAM domain containing 2B)
- CDKN1C (cyclin dependent kinase inhibitor 1C)
- PRSS23 (serine protease 23)
- ITGAV (integrin subunit alpha V)
- QPCT (glutaminyl-peptide cyclotransferase)
- IDS (iduronate 2-sulfatase)
- ACKR3 (atypical chemokine receptor 3)
- MVP (major vault protein)
- PAX8 (paired box 8)
- TNFSF10 (TNF superfamily member 10)
- PAPSS2 (3'-phosphoadenosine 5'-phosphosulfate synthase 2)
- NUPR1 (nuclear protein 1, transcriptional regulator)
- RAP1GAP (RAP1 GTPase activating protein)
- KLF4 (KLF transcription factor 4)
- CCNG2 (cyclin G2)
- VAT1 (vesicle amine transport 1)
- CTSA (cathepsin A)
- GPATCH8 (G-patch domain containing 8)
- HMGCS1 (3-hydroxy-3-methylglutaryl-CoA synthase 1)
- WDR7 (WD repeat domain 7)
- ANKRD10 (ankyrin repeat domain 10)
- CCPG1 (cell cycle progression 1)
- IRS2 (insulin receptor substrate 2)
- RETREG1 (reticulophagy regulator 1)
- TUBA1A (tubulin alpha 1a)
- PINK1 (PTEN induced kinase 1)
- EDN1 (endothelin 1)
- MAP1LC3B (microtubule associated protein 1 light chain 3 beta)
- FCGBP (Fc gamma binding protein)
- H2AC25 (H2A clustered histone 25)
- SGK1 (serum/glucocorticoid regulated kinase 1)
- EFNA1 (ephrin A1)
- PI3 (peptidase inhibitor 3)
- SLC2A3 (solute carrier family 2 member 3)
- GRN (granulin precursor)
- CCL20 (C-C motif chemokine ligand 20)
- CITED2 (Cbp/p300 interacting transactivator with ED-rich tail 2)
- H2BC5 (H2B clustered histone 5)
- FAM50A (family with sequence similarity 50 member A)
- GLRX (glutaredoxin)
- MFAP5 (microfibril associated protein 5)
- OLFM4 (olfactomedin 4)
- FBN2 (fibrillin 2)
- SLC44A4 (solute carrier family 44 member 4)
- NEU1 (neuraminidase 1)
- CFB (complement factor B)
- PHYH (phytanoyl-CoA 2-hydroxylase)
- BASP1 (brain abundant membrane attached signal protein 1)
- INSIG1 (insulin induced gene 1)
- WFDC2 (WAP four-disulfide core domain 2)
- ORAI3 (ORAI calcium release-activated calcium modulator 3)
- HTATIP2 (HIV-1 Tat interactive protein 2)
- SLC3A1 (solute carrier family 3 member 1)
- TMC5 (transmembrane channel like 5)
- AAMDC (adipogenesis associated Mth938 domain containing)
- NSDHL (NAD(P) dependent 3-beta-hydroxysteroid dehydrogenase NSDHL)
- HLA-E (major histocompatibility complex, class I, E)
- STXBP1 (syntaxin binding protein 1)
- ERBB3 (erb-b2 receptor tyrosine kinase 3)
- HSD17B11 (hydroxysteroid 17-beta dehydrogenase 11)
- CST3 (cystatin C)
- SPTSSA (serine palmitoyltransferase small subunit A)
- OPTN (optineurin)

Down-regulated or lower (133):
ABCE1, ACOT7, AGPAT5, AK4, AQP3, ATAD2, AURKA, AUTS2, BIRC5, BOP1, BUB1, C1QBP, CADM1, CCDC86, CCNA2, CCNE2, CCNF, CCT4, CDC20, CDC25A, CDC45, CDC6, CDK1, CDKN3, CENPU,
CHEK2, CKS1B, CKS2, COL1A2, CSE1L, DBF4, DKK1, DLGAP5, DTL, EFEMP1, EIF5, EIF5A, ELAVL1, ENO1, ENPP2, EXO1, EXOSC2, FABP5, FANCI, FEN1, FOSL1, FRZB, FST, GINS1, GINS2,
GRPEL1, GRWD1, H2AX, HK1, HMGB2, HMMR, HNRNPAB, HPRT1, HSPA8, HSPD1, HSPH1, IL13RA2, KPNA2, LDHB, MAD2L1, MAL, MALL, MCM10, MCM2, MCM3, MCM4, MCM5, MCM6, MCM7, MELK,
MRPL15, MRPL3, MRTO4, MTHFD1, NAT10, NME1, NOLC1, NOP16, NOP56, ODC1, PAICS, PBK, PCNA, PDLIM1, PDSS1, PLK1, PNO1, POLE2, PPAT, PPIF, PRIM1, PTMA, PUM3, RAN, RANBP1,
RFC2, RFC3, RFC4, RRM1, RRM2, RRS1, SLC16A1, SLC2A5, SLC5A6, SMC2, SMC4, SRM, SRSF7, STEAP3, SUV39H1, SYNCRIP, TCP1, TIPIN, TMEM109, TOP2A, TRAP1, TRIP13, TTK, TYMS, UBE2C,
UBE2S, UCK2, VRK1, WDR12, WDR74, XIST, YKT6, ZWINT
